Organism: Homo sapiens
Source: Harmonizome dataset Carcinogenome Chemical Perturbation Carcinogenicity Signatures
Set type: small molecule perturbation
Association: gene-small molecule perturbation associations by differential expression of gene following small molecule perturbation
Measurement: gene expression by L1000 assay

Increased expression (21):
- NOTCH1 (notch receptor 1)
- CXCL2 (C-X-C motif chemokine ligand 2)
- BZW2 (basic leucine zipper and W2 domains 2)
- MICALL1 (MICAL like 1)
- SFTPB (surfactant protein B)
- NR3C1 (nuclear receptor subfamily 3 group C member 1)
- E2F2 (E2F transcription factor 2)
- UBQLN2 (ubiquilin 2)
- P4HTM (prolyl 4-hydroxylase, transmembrane)
- H2BC12 (H2B clustered histone 12)
- EVL (Enah/Vasp-like)
- RFNG (RFNG O-fucosylpeptide 3-beta-N-acetylglucosaminyltransferase)
- INPP4B (inositol polyphosphate-4-phosphatase type II B)
- CCNA1 (cyclin A1)
- FAIM (Fas apoptotic inhibitory molecule)
- GPER1 (G protein-coupled estrogen receptor 1)
- GARRE1 (granule associated Rac and RHOG effector 1)
- ZFP36 (ZFP36 zinc finger CCCH-type)
- PSMB8 (proteasome 20S subunit beta 8)
- NR1H2 (nuclear receptor subfamily 1 group H member 2)
- FZD7 (frizzled class receptor 7)

Decreased expression (16):
LDHD, PLK1, DNM1L, UGDH, OXA1L, CASP7, CD320, CDC20, ITFG1, TLR4, FBXL12, ZNF586, EIF5, PPOX, WASHC4, PAMR1

Set: CRCGN014_HEPG2_24H:O11
3,3'-dimethylbenzidine.2hcl 40.4 um perturbation at 24 h in HEPG2 (Carcinogenome)
